# Goserelin (acetate)_LS 180

Organism: Homo sapiens
Source: Harmonizome dataset Tahoe Therapeutics Tahoe 100M Perturbation Atlas
Set type: drug perturbation
Association: gene-drug perturbation associations by differential expression of gene following drug perturbation
Measurement: gene expression by RNA-seq

Goserelin (acetate) perturbation in LS 180 cell line (Tahoe Therapeutics)

Increased expression (100):
- ONECUT3 (one cut homeobox 3)
- RPS6 (ribosomal protein S6)
- CD55 (CD55 molecule (Cromer blood group))
- PTMA (prothymosin alpha)
- HSP90AA1 (heat shock protein 90 alpha family class A member 1)
- TMSB10 (thymosin beta 10)
- RPS3 (ribosomal protein S3)
- RPL35A (ribosomal protein L35a)
- RPS8 (ribosomal protein S8)
- RPS21 (ribosomal protein S21)
- LOC102724023 (glutamine amidotransferase class 1 domain containing 3B)
- RPS19 (ribosomal protein S19)
- RPS12 (ribosomal protein S12)
- ATP2B1 (ATPase plasma membrane Ca2+ transporting 1)
- MT2A (metallothionein 2A)
- RPS2 (ribosomal protein S2)
- H1-0 (H1.0 linker histone)
- RPL26 (ribosomal protein L26)
- HSP90B1 (heat shock protein 90 beta family member 1)
- LMO7 (LIM domain 7)
- AREG (amphiregulin)
- HSPA8 (heat shock protein family A (Hsp70) member 8)
- BRD2 (bromodomain containing 2)
- HIVEP2 (HIVEP zinc finger 2)
- SMAD2 (SMAD family member 2)
- PLAUR (plasminogen activator, urokinase receptor)
- RPL36 (ribosomal protein L36)
- KLF6 (KLF transcription factor 6)
- HNRNPA2B1 (heterogeneous nuclear ribonucleoprotein A2/B1)
- KRT19 (keratin 19)
- EIF4G2 (eukaryotic translation initiation factor 4 gamma 2)
- RNF145 (ring finger protein 145)
- PFN1 (profilin 1)
- DCBLD2 (discoidin, CUB and LCCL domain containing 2)
- MACF1 (microtubule actin crosslinking factor 1)
- DDX5 (DEAD-box helicase 5)
- RPL37A (ribosomal protein L37a)
- MAP4 (microtubule associated protein 4)
- GFPT1 (glutamine--fructose-6-phosphate transaminase 1)
- FAT1 (FAT atypical cadherin 1)
- RPL9 (ribosomal protein L9)
- EIF5B (eukaryotic translation initiation factor 5B)
- SEC61A1 (SEC61 translocon subunit alpha 1)
- DNAJC3 (DnaJ heat shock protein family (Hsp40) member C3)
- SOX4 (SRY-box transcription factor 4)
- MYH9 (myosin heavy chain 9)
- DNAJC1 (DnaJ heat shock protein family (Hsp40) member C1)
- RPL18 (ribosomal protein L18)
- RPL34 (ribosomal protein L34)
- TFF1 (trefoil factor 1)
- RIGI (RNA sensor RIG-I)
- B4GALNT3 (beta-1,4-N-acetyl-galactosaminyltransferase 3)
- NFAT5 (nuclear factor of activated T cells 5)
- SLC7A1 (solute carrier family 7 member 1)
- KRT18 (keratin 18)
- EXT1 (exostosin glycosyltransferase 1)
- NR4A2 (nuclear receptor subfamily 4 group A member 2)
- H1-4 (H1.4 linker histone, cluster member)
- CENPF (centromere protein F)
- CD47 (CD47 molecule)
- RPLP2 (ribosomal protein lateral stalk subunit P2)
- GOLGB1 (golgin B1)
- VEGFA (vascular endothelial growth factor A)
- MYO1E (myosin IE)
- TMED9 (transmembrane p24 trafficking protein 9)
- DUSP4 (dual specificity phosphatase 4)
- TUBB4B (tubulin beta 4B class IVb)
- ITGA2 (integrin subunit alpha 2)
- PSMA7 (proteasome 20S subunit alpha 7)
- PLS1 (plastin 1)
- HYOU1 (hypoxia up-regulated 1)
- KLF5 (KLF transcription factor 5)
- RPL32 (ribosomal protein L32)
- POTEF (POTE ankyrin domain family member F)
- ACTG1 (actin gamma 1)
- FTL (ferritin light chain)
- SRP9 (signal recognition particle 9)
- ZFP36L1 (ZFP36 like 1 zinc finger CCCH-type)
- PDE10A (phosphodiesterase 10A)
- TFF3 (trefoil factor 3)
- TPT1 (tumor protein, translationally-controlled 1)
- NFXL1 (nuclear transcription factor, X-box binding like 1)
- EGFR (epidermal growth factor receptor)
- GOLGA4 (golgin A4)
- TPI1 (triosephosphate isomerase 1)
- KTN1 (kinectin 1)
- CALM1 (calmodulin 1)
- CDC42BPB (CDC42 binding protein kinase beta)
- GAK (cyclin G associated kinase)
- RPL12 (ribosomal protein L12)
- FBXO11 (F-box protein 11)
- PABPN1 (poly(A) binding protein nuclear 1)
- BNIP3 (BCL2 interacting protein 3)
- TMBIM6 (transmembrane BAX inhibitor motif containing 6)
- DUSP16 (dual specificity phosphatase 16)
- SON (SON DNA and RNA binding protein)
- GSTP1 (glutathione S-transferase pi 1)
- HNRNPH1 (heterogeneous nuclear ribonucleoprotein H1)
- PGM3 (phosphoglucomutase 3)
- LUC7L3 (LUC7 like 3 pre-mRNA splicing factor)

Decreased expression (100):
NPSR1, EZR, PABPC1, EEF2, ITGA6, FLNB, ANXA2, GPRC5A, GRIN2B, GAPDH, CEMIP, MUC5AC, PIGR, FAM13A, TNFRSF10B, ATP1B1, HSP90AB1, GPHN, EMP1, PKM, SLC12A2, MDM2, NALF1, BCKDHB, SHROOM3,
UBC, GBE1, DIAPH2, TBL1XR1, FUT8, RBPJ, MED13L, HSD17B12, ANXA1, KDM4C, PTPRB, FTH1, AGAP1, ERBIN, ANKRD17, FNBP1L, AFF1, PHLDA1, ESYT2, PRAG1, PCBP2, TBC1D5, NFIA, AHNAK, PPARG,
ZNF292, RHPN2, GREB1L, MBNL2, TRIM2, MBNL1, USP34, MUC17, EREG, EEPD1, IGF1R, SLC7A11, DENND1A, ZNF638, NEDD9, PTPRK, ATXN1, P4HA1, EPCAM, COBL, IMMP2L, CAMK2D, ZMYM2, SLC35F3, RPLP1,
ERO1A, SBF2, LRBA, NF1, INSIG1, WDR45B, CCSER1, RPS27A, MUC6, SREBF2, MAML2, BIRC6, ETV6, FHL2, ITGB1, ZBTB20, EFNB2, IQGAP1, RIN2, PKP4, GCC2, SCD, TMEM123, AGR2, RTN4
